Organism: Homo sapiens
Source: BioGRID ORCS
Library: Avana (CRISPRn, knockout, Cas9)
Format: Pool, negative selection
Genes scored: 17670
Analysis: CERES
Hit criterion: Score.2 (FDR) < 0.05
Study: Meyers RM (2017), PMID 29083409

Hits (2131):
SNRPD1 SS18L2 RAN PSMB3 VPS25 SNRNP200 POLR2L PSMA6 CDC123 GINS2 EIF2S1 TBC1D3C PSMD7 MYC PSMA3 POLR2E KPNB1 RPL23 EEF2 PHF5A PSMA1 POLR3A ESPL1 RPL12 RPS20
SNRPB BUB3 RRM2 POLR1C LSM2 CCT3 SARS1 MASTL ATP6V1B2 RNGTT ANKLE2 YARS1 PPWD1 WDR82 PAFAH1B1 RPL37 CHAF1B FARSB DTYMK PSMD14 DBR1 LUC7L3 RPL27 RPS11 CDC45
SMU1 POLR2I SNRPF NCBP2 LRR1 ATP6V0C RUVBL1 WEE1 SPC24 HAUS1 RPP21 POP5 ATP6V1F POLR2J AIRIM CDK1 YRDC DPAGT1 DONSON WDR18 ETF1 TRMT112 EIF5 PRPF31 SRSF2
NEDD1 NEDD8 COPB1 DDX49 CHMP6 PRPF19 UTP4 CDK7 MED30 PRPF8 DDB1 DYNLRB1 RPS29 PSMB6 EIF4A1 MMS22L SNRPD2 PCNA RPL18 RPL4 XAB2 RPL19 SNRPA1 MAD2L2 SAE1
TOP2A RPL7 TXNL4A SF3B4 VCP PUF60 KIF11 POLR2A SNRPE CHEK1 ATP6V1A NUDT21 RFC3 SBDS RABGGTB NELFB MIS18A CDC27 POLR2B RRM1 PSMB5 MAK16 TRNT1 POLD3 MVK
OSGEP CHMP2A PSMB4 GINS1 ALDOA CDC16 LTO1 PRELID1 HSPA9 THAP1 XPO1 PSMA2 PDCD2 MTOR SF1 BRF2 CLNS1A SLC39A7 NUP43 UTP15 UBL5 RPL11 SOD1 COPB2 BUD31
RPL24 SNAPC1 CHD4 PSMD6 TSR1 RPL14 BUB1B CLTC HNRNPK FBL BYSL WDR75 POLE2 RUVBL2 DHX37 RBM22 WDR43 GUK1 PSMA5 TBCB RACK1 CNOT3 CCT4 SNU13 PFDN2
PMPCA RFC2 COPG1 SF3A1 CPSF1 PCBP2 EIF3A POLR3B RNPC3 POLR3H DNAJC17 ECT2 SUPT6H COPA U2AF1 PELP1 LYRM4 KARS1 RPL10A RPS6 INTS9 TIMELESS PWP2 RPA1 RPS16
CDC5L RPL8 AARS1 RPS17 SF3B5 PSMC5 UBTF RPS9 NACA RPL9 SRP54 TRIAP1 CIAO1 XRCC6 RSL24D1 CDC7 ATP1A1 ACTL6A SRSF3 AURKB MCM5 DUT ANAPC11 ORC6 RPLP0
CDC23 POLR1A DHX8 ATP2A2 SUPT5H BIRC5 ISCU TIMM10 USP5 NCAPG INTS11 SF3A2 CDCA8 TBC1D3H GTF2A2 POLR3K WBP11 DDX55 YJU2 PDRG1 TUBGCP2 DHDDS SRBD1 ELP5 SNAPC5
NIP7 SBNO1 NARS1 RACGAP1 PRIM1 POLR2D SFPQ SEC61A1 SDE2 NOL10 PRPF38A SRSF7 SEH1L NUP93 INTS3 TAF6 MCM7 RCC1 ZMAT2 CENPN SNRNP25 RPS15A TRRAP RPLP2 MTREX
DHX15 VMA22 MCM2 CIAO3 UBE2N METTL16 PRC1 FAU ERH RABGGTA FEN1 GTF2B EIF3CL CPSF4 USP36 PSMA4 ARL2 RPL7A TOMM22 TINF2 YARS2 DHX33 POLR2C RNMT RPS13
ELP6 RPL18A GPN2 MTBP HAUS5 POLE RPN1 DTL MED11 NCBP1 MED8 SAP30BP RPL3 COPS6 RRP12 ELL HIRA ARIH1 SNW1 GPN1 EIF4A3 NAA50 PSMD3 MRPL21 TUBB
IMP4 ATP6V0B MCM6 TRAPPC1 GTPBP4 MARS1 DYNC1H1 UBE2M TNPO3 CDT1 RPAIN PSMG4 CDC20 TRAPPC3 SF3B3 PPP1R12A EIF1AD PPP1R8 NOP10 RPA3 CHAF1A RAD9A TCP1 ATP6V1G1 DNM2
WDR5 POLR2H DDX56 URB1 U2AF2 BUD23 FCF1 AFG2B SPOUT1 SMC2 PAXBP1 ARMC7 NIFK RAE1 NUTF2 SEC13 UBA2 GPN3 RPS24 VPS41 RPP40 GGPS1 SF3B1 RPL32 CARS1
PRMT1 SNRPG RPS19 TUBG1 NPLOC4 ZPR1 EIF3G WNK1 CENPW PLK1 LSM7 EIF3B TRAPPC11 ECD ZBTB11 TRAPPC4 POLR2K RPAP1 ADSL SYS1 MCM4 DDX54 WDR55 HEATR1 PCBP1
PSMD13 CCT2 CWC22 SNRNP27 UTP20 WDR74 TAF1C RFC5 GEMIN6 YKT6 TARS1 TONSL IARS1 KIN CDK9 CENPK FNTB TAMM41 RPE SNRNP70 MDN1 PRPF38B RPL38 CCNA2 DCTN5
SRSF11 QARS1 ELOB EMC3 NUP133 DAD1 RPL17 NMD3 PGD RPL31 TARDBP NOP2 SNRPC NUF2 H3C15 LSM8 LONP1 RPL37A ISY1 DYNC1I2 CTCF TRAPPC8 GSPT1 COPS3 SNAPC3
PAK1IP1 PABPN1 TOP3A FOXD4 IMP3 EMC7 PDCD11 NUP85 CSNK2B OIP5 EXOSC2 PFDN6 ALG2 PPP1R10 IK POLR3F RPL13 SSU72 PHB1 RPL5 ILF3 SSRP1 GAPDH HSPE1 PSMA7
HNRNPC RAD21 WDR7 RSL1D1 HNRNPM PPP2R1A TICRR CKAP5 AK6 EFTUD2 PSMD4 CHMP5 TTC27 RBM14 PTPN23 RPA2 RPL35 NAA15 CFAP298 ALG11 NSF ACTR6 MARS2 HYOU1 CDC6
CAPZB RMP64 GMPS RBM8A EIF2B2 EIF3D LSM3 CRKL SART3 RBM17 RPS25 THOC7 DDX10 CNIH4 WARS1 SYMPK MIS18BP1 POLR1H SMC3 RBM19 ELP3 EIF3I KIF23 CHERP HARS1
CPSF3 MAT2A TOPBP1 BRD4 SNF8 RPS28 PELO PSMC3 CDC37 POLD1 NFS1 UPF2 CDIPT TUT1 SCAP CACTIN XPO5 COPZ1 KRR1 SPC25 MMS19 GTF2E1 SNRNP35 PRMT5 CRCP
TXN TRAIP CENATAC ANAPC4 TUBGCP4 RPS8 MRPL33 RRS1 NUS1 DDX47 RBM25 TANGO6 PSMC6 GEMIN5 WDR77 RPS18 MED26 PSMC1 ACTR2 EXOSC4 DCTN6 CDAN1 POLR1E CLP1 ANAPC2
DDX41 NOB1 SENP6 RPS3 ROMO1 RPS27A NOL6 EIF3E MED22 CRNKL1 EXOSC8 WDR12 PMF1 PSMD1 UBA3 POLR1B DDX24 ARCN1 CIAO2B PMPCB SNAPC2 CHCHD4 MLST8 RAD17 NOL9
ACTR8 CTDP1 PPIL4 EXOSC5 NDC80 WDHD1 VMA12 TRAPPC5 KRABD5 ZNF830 RPS23 H2BC11 ZNHIT2 HNRNPU SETD1A PPA1 TPI1 TAF5 SLU7 EEF1A1 PPP6C EXOSC6 EIF5A DARS1 NMT1
MED17 ILF2 DDX42 PIK3C3 BANF1 PPAN HINFP INTS4 GTF2H4 RIOK2 NOC3L RFT1 PCID2 SMC4 EP400 SAP18 RBBP4 SRSF1 VPS28 VPS33A TOMM40 NLE1 PPP1R7 NOP16 RPL27A
TLN1 ALG1 ABCF1 GPS1 HSPD1 GINS4 USP8 VPS18 NAPG LSM4 RANGAP1 PRPF6 ANKRD20A2P METTL14 RTCB FBXO5 SUPV3L1 NDOR1 PAM16 KRAS RIOK1 DHPS WDR24 MTPAP SPCS3
SUPT16H EIF4E CPSF2 VARS1 PKM JAZF1 DDX11 NSMCE3 TTK EIF2B1 RPP30 AFG3L2 RPL23A PAF1 NCAPD3 URI1 PFN1 HNRNPH1 IPO11 EBNA1BP2 NOC4L ALG14 IARS2 PKMYT1 PGS1
GBF1 NUP62 HNRNPL ZNF207 PSMB2 ABCE1 DMAP1 MED1 NAT10 TIMM13 NXT1 DNAJC9 VRK1 UFD1 TUBGCP5 ELAC2 ST20-MTHFS NRDE2 BMS1 RTRAF CCNH TMA16 NUP107 SPRTN AFG2A
NOP56 SYF2 ZNHIT3 COPS5 NOP58 YPEL5 GNL2 EXOSC10 PYROXD1 TUBA1C ELP2 SHQ1 GTF3C6 CTU2 GINS3 UBE2I ZMAT5 RPF2 TAF8 SRP14 NVL SMG5 HSPA5 SF3A3 URM1
NSMCE1 SRP72 ELP1 SCFD1 PHB2 DPH3 INCENP RPP14 AHCTF1 RBBP8 UQCRH MED6 SLC7A6OS SNAPC4 MRPL10 CUL1 TBCC CHMP3 DNAAF10 PSMB1 LSM6 EMC1 HDAC3 PRELID3B ANAPC1
NAE1 WDR3 XRCC3 XRN2 PTK2 PRPF3 PSMD11 EIF2B3 RAD51D CCND1 TAF7 AURKA TFRC LETM1 RPS12 NUP205 AP2S1 SON PSMD2 NELFA TTC4 COPS8 PRPF4 MFAP1 RRP1
MNAT1 NAPA GRPEL1 GMPPB NUP88 COPE UBAP1 PLK4 KRI1 RPTOR RPL36 AP2M1 MRPS21 CSE1L CYCS TMEM258 SMG1 TBCD TKT RBBP5 RBMXL1 YBX1 GARS1 TSEN2 MVD
AHCY BRF1 PCF11 GNB1L NPAT NXF1 UTP3 RPS3A ESS2 GTF3A ADAT2 CCNK BDP1 TARS2 CINP VIRMA ATP6V1E1 RBM48 IPO9 EIF3M INTS1 HAUS6 CMTR1 FDXR RNF168
SMNDC1 RPS14 SNUPN SRSF10 NHP2 KANSL3 PRPF40A TPR UTP18 POLR2G MRPL14 POLR1F CSTF3 POLR2F THOC1 RPS5 RCL1 NOP14 PSMG3 FOSL1 RAD51 ERCC2 NRF1 PREB BOP1
SIN3A TIMM44 TBCA CPSF6 PPARGC1B SEC61G TEN1 TSPYL5 KTI12 DCTN2 ITGAV SMARCB1 CCT8 MRPS23 MCM3 SMN2 EARS2 TMED7 UBIAD1 BORA CHORDC1 ZCRB1 ATR KIF18A METTL3
PSMD12 CCNB1 VPS51 SUGP1 PLRG1 DOHH NDE1 HMGCS1 MRPL49 EIF2B4 PPRC1 RPS2 VPS13D NSA2 GET1 U2SURP MCM3AP SGO1 PHF12 RPLP1 KAT8 POLR3D SRRM1 EIF4G2 UBC
FARSA GRWD1 RAC1 GOSR2 GET3 MRPL27 ATP6V1C1 EIF3H SNRPD3 CCT6A HJURP DDOST EIF4G1 METAP2 RBBP6 HYPK LSG1 PGAM1 DDX18 COPS4 DDX51 MED4 PES1 NRBP1 UPF1
RMI1 CHMP1A CDCA5 POLD2 PSMC4 MED24 PPP4C NOP9 TBL3 YEATS4 PTPA THOC5 MAU2 RNF20 CNOT1 RRN3 NCAPH2 EIF3F EIF1 CMPK1 RPL15 RBM28 MRPL39 TCOF1 USPL1
MAD2L1 PSMB7 TOMM20 MPHOSPH10 PMVK SACM1L SGF29 HAUS3 THOC3 RBM39 EFL1 PWP1 ARF4 CHMP7 PDAP1 SDHD WDR46 ZC3H18 ARHGEF7 ZNF559 ZNF492 TSEN54 SEM1 ALG1L1P TMED2
CDC40 SRF SF3B2 TAF10 SPATA31A6 ZEB1 COASY HGS EPRS1 PSMC2 ENO1 MOCS3 RNPS1 OR4F4 CDC42 CCT5 TERF2 ANKRD49 UBE2L3 PNPT1 ZNG1B RPIA TSG101 PPIE WTAP
FMC1-LUC7L2 STX18 MRPL43 SRP9 PPP1R2 ACTR10 DDX23 PCYT1A LAMTOR2 CDK6 PPP1CA INTS5 VHL CDK2 NUP153 THAP11 CUL2 SUMO2 SEPHS2 RPAP3 RPL26 CHTF8 TIPIN CEBPZ PLA2G10
GTF2A1 NR2C2AP RPS15 AQP7 IPO7 SASS6 CFLAR CSTF1 IPO13 BRIX1 MRPL12 EIF4B EEF1G NCAPG2 ATP6V1D POLA2 POP1 SRP68 NFYC DBF4 C3orf38 MRPL18 NBAS SNIP1 MED28
TADA3 POLR3C TPX2 EIF6 PI4KA SART1 MFN2 LSM5 LAMTOR4 CHMP4B H2BC13 TTC1 CENPA NUP214 STRAP SOD2 LSM12 MRPL53 CCDC59 MIS12 KLF5 PNKP NCKAP1 MRPL15 POTEG
MYBBP1A INTS14 AAMP TSEN34 CNOT2 GFER SF3B6 H2BC4 PABPC4 SURF6 BARD1 FAM86B1 CHCHD1 ACIN1 ATF4 HMGCR INTS7 RPN2 NDUFAB1 ALDH18A1 ERCC3 GPI GTF2E2 DDX1 TUBGCP3
TAF1B AQR BANP MRPS14 RAB6A NOM1 H2AX POT1 NELFE PHAX MRPL16 TICAM2 DYNLL1 COG3 RARS2 SPCS2 COPS2 RFC4 TSLIG3B COG1 TPT1 CIAPIN1 ANAPC13 RPL28 PTPMT1
MRPL4 ITGB5 WDR73 HARS2 LRPPRC BAP1 ZC3H8 DDX59 RNF4 NUP160 RIC1 MRPL32 GTF3C5 EXOC7 MBTPS1 NOL7 CCDC174 NFYB CEP192 BCAR1 DNAJC11 TERF1 UBA52 PFDN1 GEMIN4
RGPD6 SMARCE1 ATP6V1H NUDC XRCC5 MED10 GALP RPL41 GTF3C4 STX5 TTI1 MRPS24 DPH6 RNF8 HAUS4 NUBP2 RPAP2 MRPS11 MED7 GJA3 LARS1 RPS27 UFM1 DCTN3 BUB1
FAM32A PPAT SCD TOP1 CTDNEP1 POLR3E AGAP6 RPL36AL RAF1 TFB2M ATP5F1D MRPL57 DHFR TOE1 HSPE1-MOB4 ANLN TIMM9 ELMO2 MRPS22 LTV1 RPL6 VMP1 DICER1 UTP23 EMC4
AKIRIN2 SNRNP48 CTNNBL1 MRPL38 CCAR1 RRP7A GGTLC2 FIP1L1 METAP1 TBC1D3B NUP54 NOL11 KLC2 MRGBP MRPL45 NCAPH EEF2KMT C19orf53 KRTAP5-7 ESF1 TELO2 MRPS35 MED20 GLE1 LARS2
XRN1 ANAPC5 CEP131 NCAPD2 MAPK1 POLRMT TAF2 LSM11 FAM25G SKIC8 ZNF574 NOC2L VARS2 GTF2F2 RPL34 OSTC MRPL34 CIP2A RPF1 ARID2 PTCD3 THG1L GNL3 CDC73 VPS39
SARS2 ACTR1A TIMM29 MED21 DHX16 PSME1 EIF3J NUP155 NUCLEOLIN ZBTB35 AATF KRTAP4-2 SPDL1 SRFBP1 ZNF217 DR1 ARPC4 ORC5 NBPF3 YEATS2 MED9 HAUS8 FNTA REV3L TRIP13
MRPL35 MRTO4 BRAT1 LAMTOR3 GTF3C2 WDR70 MEPCE DDX20 NUP98 MRPS10 HSP90B1 DNAJC8 PRORP DDX39B EAF1 UBE2D3 URB2 NUBP1 SMC6 ACTB OR1J1 EXOSC7 EXOSC3 CSNK1A1 STK11
OPA1 PAGR1 DNAJA3 METTL1 PAXIP1 EXOSC9 LRRC37A3 RPL7L1 TGS1 PPP1R11 DCLRE1B USF2 ZCCHC9 MRPS6 TADA1 GTF2H3 GTF3C1 GFM1 SUPT4H1 C9orf78 RPP38 SETDB1 TFDP1 NOTCH2NLA CWC27
TTI2 INO80B CENPT GOLGA6L1 RPS19BP1 MRPS16 BRCA1 MRPL55 FTSJ3 SUDS3 HEMK2 UBR4 CNN2 NUMA1 OR5K2 CDK11A GTF2H1 DHX36 LENG8 EXOC1 GCN1 NDC1 YAE1 DIS3 LINC03124
DOLK SHOC2 UROD MYBL2 KDM2A MRPS5 PAICS MRPL41 SFSWAP PNO1 RBM33 DPH1 SEC63 GABPA CRLS1 ZMYND8 PXN MIOS MRPS7 RTTN DPM2 KIF18B COX7C SRRM2 TFIP11
LEMD2 MYH9 TEDC1 TEX10 ING3 H2BC14 DSN1 HUS1 TFAM ATP6V0D1 BNIP1 MRPS18B HSD17B12 PPY AARS2 ZFP90 INTS13 EPN3 RAD54L RPL17-C18orf32 TPRKB PPIL2 CYC1 ZBTB17 HLA-C
WBP1L ZNG1C COG4 ARFRP1 KNL1 TMED8 MRPS25 DNAJB6 UBA5 MED18 NAF1 COX17 RRP15 XRCC2 RARS1 NAA35 CWF19L2 RBAK-RBAKDN ZNF468 MRPL28 ZNF317 GAK DDX6 USP7 RPL30
CTBP2 DDX27 ALYREF MSTO1 TXNL4B TSFM VPS45 MED19 MCMBP NOPCHAP1 CAMLG USP37 TRA2B GTF2H2C SDAD1 MRE11 DENR NFRKB ANAPC15 OR1E2 KAT5 NASP CWC25 EXOC3 RSRC2
INTS2 H2BC6 RNF14 POP7 ORC3 CENPE SEPSECS HMGN2 MDC1 KRT10 RICTOR DHX9 ARPC3 SLC7A5 RTF2 CRAMP1 CENPH CTR9 SKA3 DPY19L2 PPP1CB POU5F1B QRSL1 TAF1D ZNHIT6
RPSA PTBP1 RAB7A ATRIP DCTN4 NOLC1 ICE2 MRPS27 BCL2L1 MRPL20 CUL3 WDR26 SRSF6 IFITM3 SEPHS1 TIMM22 NOP53 PDCL ZNF254 USE1 UQCRFS1 IFITM2 COG2 FGF10 CFAP20
PSTK ATMIN JUN PGM3 IMPDH2 PDPK1 PFDN5 EMC6 PSMD8 WDR33 DIMT1 NOL12 TUBB8 UBE2H PYM1 NAA25 SPDYE1 CNOT9 ANAPC10 TAF13 HAMP SRP19 HSCB SRCAP MAPKAP1
TRAPPC2L TAF3 SUCO PLEKHN1 SRRT ISCA2 RPS7 SDHC CAND1 SEC62 TAF6L PPIA 729574 TRMT5 MRPS12 ADSS2 PRKRIP1 LCE1C MAGOH MRPL13 SSB DNM1L OTOP1 MICOS10 SLX9
PTRH1 HSF1 EXOC5 MED23 PRPF18 DHODH MED29 RBX1 GAR1 INO80 OR7A17 OR6F1 ZNF407 MRPL54 ACLY SEC16A NBEAL1 MTG2 ARGLU1 UTP6 WDR4 PPM1E DPY30 SMC5 SLC25A3
CDK4 ATIC HNRNPR SLC25A26 RANBP2 TBCE WDR25 PDE4DIP UTP11 PMM2 ZNF236 CRACD SAP130 NUCB1 DSCR4 VPS35 TIMM23 TNNT2 ZW10 GEMIN7 DCTN1 GOLGA6A KANSL2 EIF2B5 RAB10
RAD51C RHEB SLC2A1 RANBP3 TMX2 CTPS1 RBM42 MED27 KIF14 PGPEP1 CRIPTO YTHDC1 NUDT4 CD2BP2 VPS37A CCDC86 USP39 UNC45A CFD EIF5B SYT1 E4F1 BRD8 DPH5 NAA20
RRP9 ILK CYFIP1 RPRD1B TOR2A SKP1 FARS2 STN1 FLII STAT5A POGZ OR2T3 CPNE7 NIPBL ARID3A COX6C LIMS1 PNISR SUGT1 TAPT1 INS ATP5MF RBSN ZNF253 DDX52
UPF3A PSG8 TRMT61A NPIPA1 SKP2 TBP H2AC13 MRPL46 LSM10 USP17L5 GRB2 SPTLC1 ORC1 MRPS26 FOXM1 KIF20A ASNS SNRNP40 SRPRB INTS8 OVOL2 PARS2 LIN52 PIK3R4 KCNC3
COX5A TAF12 BTAF1 H2AC4 GOLGA6L10 GMNN ARF1 CFDP1 E2F1 OST4 NUP35 KRTAP10-9 STRN YJU2B WDR59 PI4KB CTC1 ACTR3 KATNB1 KLHL11 TAF5L EDC4 MRPL23 ATXN7L3 SDC1
VPS29 NHLRC2 MRPL3 EEF1B2 DDX46 EXOC4 GSDMA NBN INTS6 ZNF763 DDX5 MYO1H PBRM1 TAF1A YME1L1 ELOF1 TMED10 POP4 CXXC1 PPP2CA TUBA1B ACTR5 PC PTCD1 VEZT
NDUFS5 SREBF1 PPA2 INTS15 HSPA14 GANAB OR7D4 SSBP1 COX5B YY1 NUDCD3 EEFSEC USP14 PFAS ORC4 ZSCAN20 EPOP WSCD2 UBE2C RAD1 NSMCE2 ATP5F1E CIT ZNF284 HECTD1
ATP5ME ARRB1 COA7 STON1-GTF2A1L INTS10 RAB18 MYADM MAEA ZNF382 CCP110 TCERG1 MRPS9 ELOA3BP WAC CFL1 PABPC1 FLCN APC H3C13 ADNP PPP1R15B GGNBP2 NFATC2IP SCYL1 NOL8
TWNK LIG1 H2AC20 PDCD6 PNN MINDY2 TUBGCP6 RSU1 RFC1 CDC26 ZFP69B SDHAF2 TP53RK PPIL1 MOG DPH2 CEP97 MRPL19 CENPC TREML2 GSTT2B CTU1 SLC35B1 NPEPPS ACO2
ICE1 CREBBP OR8D1 CHD1 CACNB3 TP73 CADM4 TIPRL HCRTR1 SOX7 RINT1 RCC1L SINHCAF ATP5F1C POLR1G NELFCD DAP3 MTRNR2L1 DDX19A UBR5 CHGA STIL NPM1 MRPL22 GTF2H2
SMARCA5 OR1D2 CLASRP ETFB PPAN-P2RY11 COX15 POLG2 VPS72 PTPN1 SLC9B1 MRPS31 DPM1 FGFR1OP2 RRAGA ACHE MRPS18C XPOT PRAMEF6 CENPS ID1 ARPC2 TUSC3 C19orf25 DDN STARD7
MARK2 DCPS JMJD6 SDHB PDZK1IP1 TMEM82 NUP50 GOLGA8N HOXD13 PRR5-ARHGAP8 TRMT6 DNTTIP2 IYD MZT1 VPS54 MSL1 MED31 GGT1 SIGLEC14 SLC35G6 BUD13 VPS4A ISG20L2 EWSR1 ZNF676
VPS52 NOS1AP DOCK5 CEP85 SCAF1 OR2M3 DHX29 TRMT10C PABIR1 LOC7795 RFK RCOR1 ATP5F1B MRPL24 ANKS6 MRPL36 UBALD1 ACSL3 MRPS28 TUBE1 TFAP4 PCDHA4 LRRC37B ARMC6 TVP23C
ANKRD36 SEC61B FRG2 BTF3 GOLGA6L6 GOLGA8K MOGS RRAGD MAP1LC3B UTP25 SNRPA FPGS MRPL9 RHPN1 SYNCRIP RFFL NKX2-5 LSM14B MRPL40 CTAGE9 AURKAIP1 SSBP3 IDI2 C8orf33 KDSR
SLC35G3 CHLSN RNASEK SAMM50 UMPS MRPL2 MRPL17 RREB1 TTC14 STRIP1 MON2 OR4N2 TPM4 TUBB3 AASDHPPT KRT18 OR11H1 CMIP ATXN10 EPC1 SLC25A22 RNF5 SRPRA LAMTOR1 ARGFX
FBXW11 ATP5PF CEP152 SET KANSL1 ASB4 MXRA7 TRIT1 EXOSC1 BRK1 PSMG1 CXCL14 STAMBP TPP2 BORCS8 EED ZNF816-ZNF321P FLI1 MKRN1 GNG13 RNASEH2A SETD2 DNMT1 DRAP1 GNPNAT1
UFL1 HOXA13 BTBD9 ABHD11 OR8A1 ABT1 MED25 CEP43 DDX21 H2BC10 YWHAZ PALM2AKAP2 CBX1 MRPL51 CSH2 ITGB7 C1QBP SPG21 FRG2C GLRX5 BCLAF1 PSD4 CENPP GTF3C3 FNBP4
ADRM1 MRPL37 PRKCSH CYS1 DHFR2 ERAL1 RPS21 GTF2F1 PTTG1 TRIM49C CCT7 RHOQ OR3A3 GYS1 ZNF506 FBLIM1 ZNF442 DEFB4A RRP36 H3-3A ATP5MG SNAP23 SARNP FBXO28 ZNF24
TRIM11 GRAMD1A JUNB MED16 RNF40 ELP4 HMGA1 DSCC1 ADAR BHMT2 TEFM PGLS H2BC15 MTRNR2L8 MED15 RTF1 SAMD4B RBIS OR7A10 LSP1 CCDC78 VPS16 BCS1L TEDC2 RGP1
OR1J4 TRPV3 IFT70A PSMG2 COA6 RAD52 YJEFN3 TAF4 FOXK1 AAAS ASF1B LMAN2 MST1 IMPDH1 SLC39A5 ATP5PO LIG3 TOX4 DET1 GOLGA8M EMC2 POTEC KCMF1 ZC3H3 OR2T33
NSMCE4A H2AC6 BBLN UBE2R2 LCMT1 MRGPRE SERBP1 EGLN2 GOLGA8R ACACA FAAP20 MKNK1 TMEM64 GON4L USP17L12 SMG6 DIAPH3 CUL7 MCM10 TFB1M GNB1 MAX CLDND1 UCHL5 CAP1
CPOX NSL1 SGPP1 ACD SHLD1 DRG1

Screen: Cell-essential genes in Hs 766T
To identify gene hits at an FDR < 0.05, ORCS estimated FDRs for the CERES Avana dataset using customized gold-standard positive and negative sets of genes. The custom positive set included genes essential in at least 90% of cell lines in both the CERES Avana dataset (PMID:29083409) and the 10 lines included in Bertomeu et al. (PMID:29038160). The custom negative set included genes essential in zero cell lines from one of the two datasets and in <=10% of the other dataset.
Cells: Hs 766T (Pancreatic Cancer Cell Line)
Setup: Timecourse, 21 Days
Phenotype: cell proliferation
